# YJEFN3

Organism: Homo sapiens
Source: CM4AI KOLF21J CRISPRi Gene Perturbation Atlas, Harmonizome

Up-regulated genes (309):
TIE1, AOC2, SCGB3A2, WASHC3, KCNK4, CLEC14A, SARNP, CCL5, QNG1, CELA2A, C13orf46, SPAG4, TNFRSF18, ARHGEF35, SERPINB9, KHDC3L, COL20A1, DNAJC28, CCR6, CIMAP1B, HEATR4, PPEF2, LDHAL6B, TMEM130, DYNAP,
WDR19, BBS10, APPBP2, OR10G3, TCFL5, RBP3, UBXN4, PLEKHG7, SLC16A11, SEMA3G, DCTN3, SULT6B1, ABCA12, SUGP2, MAPRE2, PCDHGB1, RXFP2, MMP10, MDH2, TRAPPC2B, SLC6A20, TMEM229B, MS4A6E, ACSL5, LEKR1,
ENOX2, TMEM176B, NAPSA, MFSD6L, LCP1, MAG, NELL1, C5AR2, GPD1, LRRC43, TPM3, NUDT14, ARHGEF12, KLHL34, MIXL1, PAX3, HRH4, CNNM2, TP63, TFAM, CFD, GPR55, NPBWR1, HNRNPM, TRPC5OS,
MAB21L1, OR2A1, CDHR2, WFDC11, NBPF10, TNFSF18, SLC49A3, CH25H, RPS29, PCDHA11, ADGRF1, CEACAM16, RORC, SLC39A4, RFPL2, BGN, CLDN16, NGEF, DND1, GFI1B, RRAD, BAZ1A, IP6K3, TBX10, LMAN1L,
PTPRQ, KLHL15, SIVA1, KLRK1, FAM9C, NRSN1, CCL21, DKK2, PAPLN, CC2D2B, PRSS21, SMLR1, C8G, CCR7, NRROS, TRIM72, TRPM2, PSD2, MAGEA12, OPRL1, HBQ1, ARHGAP15, SLC25A44, CACNB2, FPR3,
ETV7, CAVIN2, CEP63, ANGPTL4, DNAAF6, NUP62, ABCA9, IRF7, SLC6A1, ALPK2, ALOX15, MRLN, LEP, MLANA, ZNF668, TMSB15B, LRRC74A, ALAS2, SPEF1, TMEM225B, FLT3, SNTB1, LURAP1L, PKP1, PITX2,
SELENBP1, TLR2, OR13H1, ILDR2, BAG5, KCNF1, SLPI, CXCL14, RNF41, POLN, RIIAD1, PPP6R2, CABCOCO1, PKN1, ADAM15, SGK2, ABHD1, SGCZ, SRRM2, SGCA, MNX1, DRICH1, RAB3IP, SPATA32, SCN10A,
PGAM4, RASA4, TRIP10, PRAM1, SULT2A1, ODR4, ZNF276, BCS1L, CD6, PACRGL, SPMIP10, DYTN, FGF16, IL17B, HIP1, GINS4, OTOA, SMIM36, VPS9D1, TMCO4, LRPAP1, TRIM73, ATP2B3, EIF2B4, RAD54L,
CSAG1, TCAF2, ZACN, PANX2, GOLGA8N, MAPK11, COL6A2, HEPHL1, PGF, HYAL4, ATOSB, GARIN6, UGT2B15, FREY1, MYO1G, PCDHA7, JHY, LRRC63, FAM167A, TMPRSS6, SCG2, RAPSN, AIFM3, HAS3, ETFDH,
UROC1, DRD2, ATP6V1F, CLRN1, DNAJC5G, NRG3, HARS1, PROP1, CX3CR1, ARHGEF38, LYPD5, ACKR1, UTP18, RSPH6A, IDE, ZNF300, FCHO2, FMO1, KLHL10, ROM1, H2BW1, GADL1, MAP2K6, NAT2, OR52N1,
CBX8, PTGER2, LRP1, ST6GALNAC2, RIBC1, ERMN, DNAH8, PAX8, TSLP, H4C12, OPTC, KPNA7, PRICKLE1, ANKRD35, C6orf58, ITPR3, TNS2, MAFA, TPPP3, P2RY13, TBL2, CLEC5A, LY96, CIBAR2, LSM6,
OR1F1, AOAH, ZNF491, RPL39, MYEF2, SOHLH2, SPNS3, CIROP, CCDC181, GNAT2, ENTPD3, SULT2B1, MAF1, SLC39A5, TAPBPL, CPT1B, SACM1L, SCYL3, TSSK1B, TFAP2A, MDGA1, CRYGN, GJB4, EGFL6, EPPIN,
ECM1, LAMC2, ZNF692, FLACC1, P2RX1, SMIM41, GC, TUBA3D, SEL1L2
